Organism: Homo sapiens
Source: Harmonizome dataset LINCS L1000 CMAP Signatures of Differentially Expressed Genes for Small Molecules
Set type: small molecule perturbation
Association: gene-small molecule associations by differential expression of gene following small molecule perturbation
Measurement: gene expression by L1000 assay

Increased expression (62):
- H2BC4 (H2B clustered histone 4)
- S100A4 (S100 calcium binding protein A4)
- SLC39A8 (solute carrier family 39 member 8)
- MUC2 (mucin 2, oligomeric mucus/gel-forming)
- CCDC68 (coiled-coil domain containing 68)
- PECAM1 (platelet and endothelial cell adhesion molecule 1)
- RGS5 (regulator of G protein signaling 5)
- DNAJC12 (DnaJ heat shock protein family (Hsp40) member C12)
- GAL (galanin and GMAP prepropeptide)
- PRKAR2B (protein kinase cAMP-dependent type II regulatory subunit beta)
- TPPP3 (tubulin polymerization promoting protein family member 3)
- ANXA10 (annexin A10)
- SCGB2A2 (secretoglobin family 2A member 2)
- H1-2 (H1.2 linker histone, cluster member)
- H2BC5 (H2B clustered histone 5)
- GATA3 (GATA binding protein 3)
- RGCC (regulator of cell cycle)
- CYB561 (cytochrome b561)
- PLK2 (polo like kinase 2)
- SERPINA5 (serpin family A member 5)
- CSNK2A2 (casein kinase 2 alpha 2)
- PODXL (podocalyxin like)
- H2BC7 (H2B clustered histone 7)
- PCDH17 (protocadherin 17)
- AGTR1 (angiotensin II receptor type 1)
- CHI3L1 (chitinase 3 like 1)
- CD14 (CD14 molecule)
- FLOT1 (flotillin 1)
- FCGBP (Fc gamma binding protein)
- IGF2BP3 (insulin like growth factor 2 mRNA binding protein 3)
- PARP8 (poly(ADP-ribose) polymerase family member 8)
- CRABP1 (cellular retinoic acid binding protein 1)
- LY75 (lymphocyte antigen 75)
- CA2 (carbonic anhydrase 2)
- NES (nestin)
- SPATS2L (spermatogenesis associated serine rich 2 like)
- TWIST1 (twist family bHLH transcription factor 1)
- CP (ceruloplasmin)
- H2BC9 (H2B clustered histone 9)
- ALOX5AP (arachidonate 5-lipoxygenase activating protein)
- ATF3 (activating transcription factor 3)
- 1060P11.3
- POSTN (periostin)
- H2BC12 (H2B clustered histone 12)
- IFRD1 (interferon related developmental regulator 1)
- CD93 (CD93 molecule)
- H2BC6 (H2B clustered histone 6)
- H2BC12L (H2B clustered histone 12 like)
- CDKN1A (cyclin dependent kinase inhibitor 1A)
- S100A8 (S100 calcium binding protein A8)
- H2AC6 (H2A clustered histone 6)
- OARD1 (O-acyl-ADP-ribose deacylase 1)
- CLIC1 (CLIC family member 1)
- H2AC8 (H2A clustered histone 8)
- SCGB1D2 (secretoglobin family 1D member 2)
- PLVAP (plasmalemma vesicle associated protein)
- CHST1 (carbohydrate sulfotransferase 1)
- ATP11B (ATPase phospholipid transporting 11B (putative))
- IFNAR1 (interferon alpha and beta receptor subunit 1)
- CD163 (CD163 molecule)
- STX1A (syntaxin 1A)
- NFATC3 (nuclear factor of activated T cells 3)

Decreased expression (82):
SFN MCM6 VDAC1 PDZRN3 IGF1 EAPP CH25H PCP4 CXCL12 MAT2A NUSAP1 ATP1B1 DHCR7 FEN1 TNS1 PCLAF DTL NFIB SLC24A3 DACT1 CYB5A MGP ATAD2 VCAM1 TNC
CDKN1C P4HA2 NME4 SOX4 HMGCR CEACAM5 FLRT2 DBI TGM2 MME TNFAIP8 TXNDC9 ZBED1 FIS1 PDCD4 AKR1C3 LUM AUTS2 FDFT1 SLC27A2 LGALS3BP TNFAIP3 IDI1 CALB1 MAGED1
CFLAR CCNE2 ABL1 SIAH2 NR2F2 HADH SEPTIN8 GREM1 TSPYL5 PAIP1 LMCD1 MSMO1 ROBO1 SFRP1 HMGCS1 EDN1 MYH10 AKAP12 SQLE SEMA5A CCL2 CCL19 CYP1B1 NREP PDGFC
TCFL5 NFKBIA SCD INSIG1 IGLL1 NKX3-1 IGHD

Gene set: BRD-K90382497_GW-843682X_HA1E_24_h_3.33_um
